# Amiodarone

Organism: Homo sapiens
Source: Enrichr library LINCS L1000 Chem Pert Consensus Sigs
Set type: genes differentially expressed after treatment with a drug or compound
Resource: https://maayanlab.cloud/sigcom-lincs/#/Download

Up-regulated or higher (248):
AACS, ABHD2, ABHD4, ACACA, ACAT2, ACLY, ACP5, ACSL3, ACTC1, AGTR1, AK4, ALCAM, ALDH3B2, ALDOC, ALOX5, AMDHD2, ANG, ANKRD10, ANXA3, ANXA6, AQP9, ARMCX1, ASPH, ATP6AP1, ATP6V1D,
ATP6V1H, ATP9A, ATRX, BBX, BHLHE40, BHLHE41, BIN1, BMP4, BNIP3L, CAPG, CAVIN3, CCNA1, CCNG2, CD55, CD9, CDKN1C, CEACAM5, CEMIP, CFB, CHMP6, CPA3, CPVL, CSTB, CTSB, CTSK,
CUL4B, CXCL8, CYBB, CYP1B1, CYP51A1, DAPK1, DBI, DDIT4, DEAF1, DHCR24, DHCR7, DOK5, DPYSL2, DUSP4, EBP, EDEM1, EIF4B, EIF4EBP1, EIF5A, ELOVL6, ENO2, ENPP1, ERG28, F5, FABP7,
FADS1, FADS2, FASN, FDFT1, FDPS, FGF13, FMR1, FN1, FOXN3, FUT8, GALNT6, GAS1, GATA6, GDF15, GGH, GLUL, GM2A, GNPDA1, GOLGA8A, GPNMB, GPR137B, GPX2, GPX4, GREB1, GREM1,
GRN, GTF2IRD1, HACD1, HEXB, HMGCR, HMGCS1, HSD11B1, HSD17B7, IDH1, IDI1, IFI16, IFITM1, IFITM2, IFITM3, IGF2BP3, IL1RN, INSIG1, IRS2, KDM3A, KDSR, KYAT3, LASP1, LCN2, LDLR, LEFTY1,
LIPA, LIPG, LOX, LPIN1, LSM5, LSS, LTF, LXN, LY96, MAD1L1, MARCKSL1, MGAT4B, MKNK2, MLPH, MME, MMP12, MMP3, MMP7, MSMO1, MUC4, MVD, MYH11, NAV2, NEBL, NEU1,
NPC1, NPC2, NPIPB3, NSDHL, NTRK2, NUDT9, NUPR1, OPTN, ORAI3, OSBPL10, OSBPL8, P4HA1, PCCA, PCP4, PDLIM5, PDZK1IP1, PFKFB3, PGD, PHGDH, PIP, PKM, PLAUR, PLEKHB1, PLN, PLPP2,
PLXNA1, PNMA2, PNPLA3, PSAP, PTGIS, PTPRE, QPRT, RAB15, RAB20, RAP2A, RARRES1, RDH11, RNASET2, RRAGC, RRAGD, RUFY3, RUNX1, SC5D, SCD, SCGB1A1, SCNN1A, SDCBP, SERINC5, SERPINA1, SERPINA3,
SFRP4, SFXN3, SGK1, SIRT3, SLC1A1, SLC2A3, SLC2A6, SLC67A1, SLC7A7, SORD, SPARC, SPOCK1, SPP1, SPRY2, SQLE, SQSTM1, SREBF1, SREBF2, ST6GAL1, STC1, STX3, STX7, TACSTD2, TALDO1, TBC1D9,
TBL1XR1, TCL1A, TCN1, TF, TFPI, THBS2, TKT, TM4SF1, TM7SF2, TMC5, TMEM135, TMEM63A, TMEM97, TPM2, TRIM29, TSPAN8, UAP1L1, VAT1, WBP2, WFDC2, WIPI1, ZC3H13, ZCCHC24

Down-regulated or lower (240):
ABCB1, ABCG1, ABITRAM, ACADVL, ADAMDEC1, ADCY9, ADGRL3, ADIRF, AEN, AFG2B, AKAP9, ANPEP, ARHGAP29, ARHGDIB, ASS1, BCAM, BCHE, BCS1L, BRD4, BRIX1, BTBD3, BTG3, C1QA, CA12, CA2,
CANT1, CAV1, CCDC86, CCL2, CCL5, CCL8, CCN1, CCP110, CD34, CD38, CD40, CD69, CDC20, CDC25A, CDC7, CDKN2C, CDR2L, CHAC1, CHMP4A, CHN1, CIAO3, CLCA1, CLP1, CNOT4, COL4A6,
CPM, CRIP1, CRKL, CROT, CSRP1, CXCL10, CXCL11, CXCL9, CYCS, CYP26B1, DDX21, DLC1, DNAJA3, DNAJC2, DNTTIP2, DUSP14, EFEMP1, EGR1, EIF5B, ELANE, ELP1, EMX2, EPHX2, EZH2, FABP4,
FABP5, FASTKD1, FASTKD3, FASTKD5, FKBP11, FMO1, FUT1, GADD45A, GADD45B, GALC, GAPDH, GJA1, GMFG, GRWD1, GTF2A2, HADHB, HAUS3, HBD, HDDC2, HIC2, HOXC10, HOXD1, HPGDS, HPSE, HSPA4L,
IARS2, ID1, ID3, IDH3A, IER5, ILF2, ING2, INSM1, INTS12, IPO13, ITGAE, ITM2A, KIF20A, KRT7, LSG1, LUC7L3, MAGEA3, MAGEA6, MAGEB2, MEP1A, METTL1, MIEF1, MLLT11, MRPL33, MRPL35,
MRPL46, MRPL9, MRPS2, MS4A12, MT1F, MT1M, MTERF3, MTRR, MYBL1, MYCBP, NAT1, NDUFA10, NDUFAF4, NEIL3, NEO1, NID1, NID2, NIT1, NOL11, NOP56, NOTCH3, NPR3, NSUN5, NUDT11, NUP153,
NVL, NXN, ODC1, OLFML2A, ORC6, P3H2, PA2G4, PCK1, PDGFC, PLCE1, PLSCR3, POLG2, PON3, PPID, PPM1D, PRAME, PRPF4, PTCH1, PTGER4, PWP1, RADX, RANBP6, RBKS, RBM48, RCAN2,
RGCC, RGS16, RGS2, RHOB, RINT1, RIOK2, RPS4Y1, RRN3, RUVBL2, S100A8, S100A9, SAXO6, SCG2, SELENOW, SERPINB2, SERPING1, SERTAD2, SHCBP1, SLC25A14, SLC25A20, SLC39A14, SLC3A1, SMTN, SNAPC5, SPARCL1,
SPEN, SQOR, SRGN, SSBP2, STAP1, STUB1, SURF1, SYNPO, TCTA, TENT5A, TFB2M, TFPI2, THSD7A, TIMM22, TIMP3, TIPIN, TNFRSF12A, TOB1, TOR3A, TRAPPC4, TRH, TRHDE, TRIAP1, TSPAN12, TSPAN13,
TSPAN7, TUFT1, VAMP8, VCAM1, VRK2, YRDC, ZBTB11, ZG16, ZNF14, ZNF211, ZNF239, ZNF304, ZNF415, ZNF544, ZNF83
